BD-38-QC39_0.01uM
Homo sapiens, Harmonizome dataset NIBR DRUG-seq U2OS MoA Box Gene Expression Profiles

Dose=0.01uM, Chelerythrine, Apoptosis Inducers;Protein Kinase C (PKC) Inhibitors;Rho GTPase Inhibitors;Bcl-xl Inhibitors;P2X7 Receptor Antagonists targeting BCL2L1, P2RX7 (Novartis, 2703)

Link: https://pubchem.ncbi.nlm.nih.gov/compound/2703
Set type: drug perturbation
Association: gene-drug perturbation associations by differential expression of gene following drug perturbation
Measurement: gene expression by RNA-seq

Increased expression (236):
RPLP2, RPLP1, UQCR10, RPS15, POLR2L, FAU, RPS27, RPL28, ROMO1, NDUFA11, UBA52, S100A2, RPL37A, RPL41, COX6B1, RPS19, RPS21, COX5B, RPS3, C19orf33, RPL18A, RPL18, S100A9, MT1E, RPS5,
S100A6, GSTP1, RPS14, LAMTOR4, UQCR11, RPL37, RPL36, RPSA, NAA38, LGALS1, RPL38, MZT2B, TMSB10, RPS10, PSMB6, COX6A1, UBC, UQCRQ, LAGE3, RPS9, OST4, RPL35, RPL39, SSR4, NDUFA3,
TMEM258, POLR2I, UBL5, RPS18, OAZ1, RPL13A, DTYMK, ZNHIT1, COX8A, SNRPD2, ATOX1, RNF181, BLVRB, NDUFB7, CENPX, RPL8, NDUFB10, HDGF, GUK1, VPS28, DDTL, TALDO1, UBB, C5orf46, C12orf57,
MZT2A, LRRC75A, MRPL13, NDUFA13, ELOB, LSM7, RPS29, RPS17, FTL, UQCC2, PHPT1, NDUFB9, TIMP1, MRPL41, NDUFB11, RPL35A, NAA10, CISD3, RPL19, GGT1, LAMTOR1, MRPL14, ZNRD2, ATP6V0B, NDUFS7,
PSMB3, GPX4, POLR2F, ETHE1, SF3B5, UQCC3, NME1, RBP1, TBCB, TSTD1, CENPM, RPLP0, GPX1, RPL34, NDUFS8, CHURC1-FNTB, FIS1, UXT, DGCR6L, MYL12B, MT2A, SSNA1, RPS16, RPS2, KRT18,
TMEM109, RPL15, HSPA8, SERF2, RBX1, COX4I1, COX7A2, ANAPC11, ATP5MF, ATP5MG, IFITM3, NME1-NME2, HSD17B10, CHCHD2, NDUFAF8, RNASEH2C, MRPL52, CIAO2B, RPL29, PSMC3, RPL27, TMEM256, MRPS34, TIMM17B, NDUFC2,
COMMD4, TMEM9, BRIX1, ATP5F1E, ANXA2, MCM4, SELENOM, TIMM10, RPS27A, RABAC1, UQCRH, NDUFB8, NHP2, SELENOW, METRN, RPS15A, JPT1, PFDN5, RPL31, ATP5MC2, GADD45GIP1, TIMM13, BAX, TOMM5, FES,
GSTO1, ZNF511, SCAND1, FAHD2B, S100A10, ANTKMT, NDUFA9, BLOC1S1, BCL7C, PAGE2B, MRPL40, RPS11, ETFB, NENF, CCDC142, NNMT, MRPL24, PSME2, MDH2, CCDC85B, BCL2L12, COXFA4, TFDP1, TMEM160, ERGIC3,
PSMA4, ECI1, ATP5MC1, TNNI3, SEM1, RPS10-NUDT3, NDUFA2, POLR2G, RPS26, TMA7, LSM2, ALKBH7, ATP5ME, ISOC2, EIF3K, RPS23, ATP5F1A, CCNB1, HMGA1, ZNF324B, VEGFB, MSRB1, CRYAB, RACK1, RPP21,
C19orf81, PNKD, PSMB4, EMC6, MTLN, MRPL55, RSL24D1, RPL32, SNU13, RPL26, RPL22

Decreased expression (44):
KPNB1, NFKBIA, MCM3, HNRNPA2B1, SF1, ZNF740, COL1A1, FSTL1, TLN1, FHL2, PKM, POLR2A, SPARC, ATP6V0C, CDYL2, PMEPA1, EI24, ZNF395, RBFOX2, IST1, KTN1, PPM1G, RBPJ, RAB7A, MYL6,
NFKB1, CELF1, SYNGAP1, BCL9, TMED10, NCK2, EIF3B, RBFA, CAMK2G, PHGDH, CAP1, LIMS1, TNFRSF1A, CYTH3, FRMD5, CTNNA1, SRSF2, LRRC37B, ACTN1
